Organism: Homo sapiens
Source: Enrichr library LINCS L1000 Chem Pert
Set type: genes differentially expressed after treatment with a drug or compound
Resource: https://clue.io/

Up-regulated or higher (44):
RBM15B, APEH, ITGA8, PTK2B, NTRK2, CDH3, APOE, ALMS1, PRKCI, AKT1, CETN1, ASRGL1, CCL25, ARHGEF3, ZWINT, TANC2, AGER, ALDH3A2, ANP32A, DCAF10, EMC7, HLF, APC, SNCA, ADCY9,
ISYNA1, NPM1, TALDO1, B9D2, CDHR1, DNAH9, ADSL, JUN, PAX4, PPP1R17, CYP2W1, GBX2, EDEM3, HSD17B11, UBQLN2, ADH5, ANK1, H2BC8, PLCE1

Down-regulated or lower (22):
ACTR5, ADAM17, ADRA1A, ANK2, ARHGAP25, ASPN, CD47, CNOT4, DAXX, DDX27, DENR, DPY19L2P2, EED, EIF4EBP1, GFI1B, GUCY1A2, HLA-DMA, IL6ST, KIFBP, NPC1, OXCT1, TIMM17B

Gene set: CPC020 PC3 24H-BRD-K85660637-10.0
